SPATC1
Homo sapiens, Harmonizome dataset LINCS L1000 CMAP CRISPR Knockout Consensus Signatures

spermatogenesis and centriole associated 1.  (NCBI Entrez Gene Database, 375686)

Link: https://ncbi.nlm.nih.gov/gene/375686
Set type: gene perturbation
Association: gene-gene associations by differential expression of gene A following perturbation of gene B
Measurement: gene expression by L1000 assay

Increased expression (250):
IFI27, AGR2, ATF3, MX1, HERC5, LGALS3BP, GATA6, ISG15, DLK1, AKR7A2, S100P, HERC6, CDH1, PDZRN3, GPX2, COQ8A, CXCL12, SCG5, QPCT, IFIT1, MLPH, IFI35, CCL5, CST3, TSPAN8,
TFF1, NIBAN1, ANK2, TNIP1, PSMB9, IFI6, CEP15, ADO, GALC, FAR2, IGF1, OGN, FXYD3, OAS1, LGALS3, TYRP1, ADH5, GREB1, OLFM4, LGALS1, JCHAIN, GMPR, ZDHHC6, ICAM2, RNF144A,
FRZB, NBL1, RHOB, DPYSL2, PLN, MB, ACP5, GM2A, CXCL13, MX2, DES, JAG1, IFI44L, FXYD6, HOPX, SVIL, RSAD2, ADD3, NR4A1, AGA, DNAJC12, ATP8A1, CADM1, GYG1, PRDX4,
LGALS9, PIP5K1B, PRKACB, AKT3, LDB3, LGALS2, IFIT5, DDX60, P2RY14, TFF3, EDNRA, RNF167, KCNE4, PDGFRA, SRPX, FABP7, VCAM1, CKM, PLA2G2A, CCL19, PARP12, BIRC3, CHN2, SPINK1, IRF9,
TCF21, PLAT, PACSIN2, ACP3, RNASET2, PTK2, CCL20, SIK1, PDLIM5, SMS, COL14A1, EEF1A2, PTGDS, HPGD, SP110, FOSB, CDC20, ERAP2, OPTN, EGR3, TP53I3, CCL21, SPINK4, SERPINA1, MAPK13,
CDC42EP3, ID4, SEMA3C, PROM1, QSOX1, RPS5, TNNC2, PTGER4, SFXN3, MYBPC1, ECM1, BIN1, TRPV2, COX7A1, STEAP1, ODC1, THOC5, STK10, DIAPH2, AOC1, ACTA2, SERPINE2, ITM2C, SLC44A4, CAPN3,
PPM1H, KLF4, CXCL11, NEBL, SFRP1, SMPDL3A, ACTA1, MYO1F, PDLIM3, TSNAX, AKR7A3, LCN2, IRF7, SF3B5, IL32, XAF1, CHMP4A, EPCAM, C1orf54, GSTM3, ZNF410, CLCA1, PRSS3, IL13RA2, ITGA8,
PLGRKT, STX8, MYB, TOX3, PFKL, DCN, GPRASP1, LTBP1, TMOD1, DCT, HDAC9, ANXA4, SORD, IFIT2, TUBB2A, CHAC1, COL9A2, DNASE1L3, MAP7, LYZ, CNN1, RHOC, ENC1, LCK, GALNT3,
IL20RA, MAGED1, OLFML1, PPP3CB, EIF6, OAS2, UBE2L6, COG7, ERLIN2, HEXB, TOX, MDK, JARID2, DACT1, PEG3, IFT52, DRG1, RCAN2, IFIT3, CD3D, GAS7, ABHD17A, CCNB1, BTG2, MITF,
COL4A6, PRUNE2, GSTO1, IL2RG, C7, PAGE4, PELI2, COX15, BABAM2, CHKB, GNG11, IFT20, G6PD, CENPU, FXYD1, SNRPB, MAFF, SIDT2, AVPI1, TTN, IFIH1, C1orf115, WARS1, MYCL, DMAC2L

Decreased expression (248):
CASP2 SIRT3 S100A2 RGCC ITGA6 KRT17 KRT5 GLUL EIF2S3 KRT14 AQP3 PUF60 CD40 CTSZ CP LOX KRT15 KRT7 PPL SLC1A3 TNC EIF5B CXADR GNAS SPRR1B
HOXC6 S100A8 CA12 CRABP2 ATAD2 EFNA1 CRK ZNF281 TFDP1 EIF4G1 VTCN1 ANKRD11 OSBPL10 SCD5 LEPROT FOLR1 GABRE UBR5 SERPINB5 BHLHE41 RPS4Y1 RAB14 FNDC3B VSIG4 NFATC3
USP7 IFRD2 GPR88 MCM2 SREBF1 RBM34 SLPI EMP1 KRT6A THOC2 CCN2 SRSF10 CHI3L1 FMO3 HNRNPA0 NNT KRT23 STOM SEC62 F3 SCGB2A2 CA2 SYNGR3 SLC35D1 HNRNPL
BRD2 ANXA1 LRRFIP1 CD163 TCTN2 CTSB TIMP3 MDM4 FKBP5 GOLGA8A DNMT1 MAN2A1 PPIG UBA6 KLF13 CYP4B1 GTF2I TRAM1 PERP NEAT1 SERPING1 CLDN1 NCK1 ASAP1 ADAM10
CANX TCERG1 INHBB S100A9 SELENOP CBX6 MECOM KRT6B LIMCH1 KMT5A ZFHX4 EXOC5 UBXN7 SDC2 SCRIB NFE2L2 PUM1 TBL1XR1 TGFBR2 ST6GAL1 SHC1 UBE2H MPZL2 HMGB1 ZNF395
FADS3 MBD2 TRIM29 MYO1B U2SURP SPRR3 ASPH CD14 LITAF FAM120A BPNT2 CLEC2B HACD3 PXDN GSTA1 TP63 YIPF5 CNN3 OSMR KIF5B SEC14L1 LCP1 MRFAP1L1 TMOD3 EPS8L2
SF3B1 SPRR1A ADM AHNAK FAM110B ABHD17B SCD SLBP ELANE BRD4 SSR3 LMAN1 B4GALT1 CLIP1 BCAT1 YBX3 OXTR RTN4 SLIT2 SRSF4 SNTB1 CDC50A CCL18 ZBTB35 CLEC5A
FABP4 MTA1 MAPK14 NXN DSG3 AZU1 TMEM259 NIPBL NFKBIA MMP10 NAA15 SELENOT SLC6A6 PNN CTR9 INHBA SLC2A5 WNK1 CDK2AP1 KTN1 MAFB PCBP2 CUL1 PRKDC TXN
PLPPR1 HP1BP3 GSPT1 ARMC1 SS18 TMT1A MED13 SFTPB MRPS16 NCK2 USP25 KRT16 OPHN1 ZNF195 USP47 DERL1 RSRC2 PRTN3 GSR RBMS1 TTR MYC GRB7 CAPN7 DNAJA1
NVL SPIN1 PGGHG ANKRD10 RBM25 TBL1X NINJ1 ACTN4 ATP2B2 HNRNPR BGN CARMIL1 RAD21 TNFRSF12A DBP ELP1 SCGB1D2 TSC22D2 AMDHD2 DSC2 CHD4 SYBU THRAP3
